# Leflunomide-30 mg/kg in Corn Oil-Rat-Liver-0.25d

Organism: Rattus norvegicus
Source: Enrichr library DrugMatrix
Set type: genes differentially expressed in rat or human cells and tissues after a compound
Resource: https://ntp.niehs.nih.gov/drugmatrix/

Up-regulated or higher (349):
Gchfr, Tns1, Pc, Bsg, Sar1b, Copb2, Ubxn6, Cisd1, Bpnt1, Prdx1, RGD1561181, RGD1564906, Fth1, Dph3, Creld2, Hebp1, Mterf4, Hacd2, Pth2r, Fgb, Lsm8, Chrac1, Atp5po, Srm, Cib1,
Rps15, Akap4, Cxhxorf38, Emc3, Fbp1, Hsd17b12, Cox14, Atp6v1h, Tmem126a, Churc1, Selenop, Cyp1a2, Col4a1, Gemin6, Fkbp11, Klf9, Aif1, Ttc1, C18h18orf32, Mrpl16, Pnrc1, Eci3, Mpc1, Aspg, Ndufa3,
Adra2b, Pxmp2, Nedd8, Etfb, Mst1, Polr2i, Swi5, Selenof, Mrps5, Atp5mf, UGT1A6, Babam2, Lamtor1, Rpl32, Mgp, Cyp2a2, Avpr1a, Nedd4, Psmd6, Gls2, Mrpl42, Psma4, Cyp2c22, Lsm5, Sptbn1,
Luc7l2, Alb, Ca3, Rida, Cela1, Pfdn1, Btg2, Fmo5, Ndufb8, Mrps14, Pold4, Unc5a, Uqcc2, Perp, Fcna, Dnajc24, Fabp7, Mgmt, Sult1b1, Rps17, Sod1, Rpl12, Rnd2, Nudt7, Ufsp2,
Map2k5, Ang, Plekhf1, Pdcd2, Rpl10a, Baat, Sult1e1, Ran, C1h11orf58, Btf3, Gsta3, Cyp3a18, Washc3, Dnajc3, Gnmt, Ccl22, Tacr1, Psmb4, Gk, Rpl23, Rnaset2, Tmem256, Amfr, Zfp354a, S100a4,
Crem, Polg2, Cyb5a, Timm8a1, Rpsa, Mpnd, Insig2, Orm1, Cstb, Rps6, Nfe2l2, Acsl4, Tuba1b, Psmb3, Khk, Pfdn5, Cyp1a1, Stmp1, Yrdc, Lage3, Psme4, Tgoln2, Uox, Mag, Sult1a1,
Pop5, Serpina3m, Ppp4r3a, Rps10, Hspe1, Eef1b2, Rps8, Psmc2, Rps19, Rbis, Smim26, Tmed7, Cdkn1a, Atp5mc3, Nsa2, Dexi, Psmd4, Pkdcc, Dcxr, Rai14, Azgp1, Sparc, Sds, Gstp1, Lmbrd1,
Hacl1, Eif2s2, Hspa8, Pdia5, Psma5, Mgst1, Rpl35a, Gc, Cmbl, Mat1a, RT1-Da, Mcee, Naxe, Nqo1, Dmac1, Pigr, Folr1, Acp2, Kdelr1, Nupr1, Serpina3c, Mrpl41, Psmd12, Nr1i2, Tsku,
Prdx2, Hsd17b6, Ibsp, Mrpl53, Shmt2, Ccdc126, Cks1b, Apoc1, Ubl4a, Rtl8a, Sfr1, Pdcd6ip, Ciao2a, Pcp4l1, Fmo3, Bet1, Sdf2l1, Sec23b, Mfsd2a, Rps20, Atp1b1, Snrpel1, Naxd, Enpp2, Pigu,
Hsd17b10, Slc39a4, Pabir1, Atp5mc1, Mrpl18, Dus1l, Sdhd, Timm13, Tubb4b, Pip5k1c, Prdx4, Psma2, Ahcy, Aldh3a2, Grpel1, Cox7b, Txndc12, Ube2b, Bud31, Isca2, Pck1, Actl6a, Ube2v2, Ndufa5, Fam162a,
Msrb1, Tm4sf4, Gdf15, Cox7a2l, Ctsl, Adtrp, Wfdc2, Pgam1, Ndufs2, Ndufb11, Ndufb5, Selenbp1, Fmc1, Clpx, Hp, Eif4a1, Mrpl32, Pbld1, Manf, LOC679725, Slc38a2, Rnls, Fetub, Rps3a, Mrps16,
Tln2, Mrpl9, Bola1, Gnpnat1, Ppcs, Tat, Phpt1, Hprt1, Psmb7, Mrps24, Tmem14c, Uqcrh, Snrnp25, Flna, Atp5pb, Acadvl, Vmp1, Gabarap, Slc7a9, Apoe, Dpys, Gspt1, Uxt, Trir, Creg1,
Pxmp4, Sult2a1, Cth, Jagn1, Tbca, Abcb11, Ptgis, Mat2b, Vps29, Commd6, Timm10, Cfap20, Rcl1, Hspa5, Slc25a25, Mrpl15, Asgr2, Akr1c14, Ivd, Eif2s1, Selenow, Igfbp3, Prodh1, Cyp3a23-3a1, Pnp,
Kdelr2, Paxx, Rab5if, Glyatl2, Pfkfb1, Tnfsf12, Cmc1, Tagln, Mtch2, C9, Ppa1, Cdc50a, Clk4, Dctpp1, Psma6, Txn1, Cd302, Cdo1, Gsta2, Dnajc15, Bckdhb, As3mt, Psmb2, Bmal1

Down-regulated or lower (251):
Abcc6, Abtb2, Acaa2, Acadm, Acly, Acox1, Acox2, Acsl1, Adh1c, Adi1, Adora3, Afg3l2, Agxt2, Ak3, Akr1a1, Akr1d1, Akr7a3, Alad, Alas2, Anapc5, Ankrd46, Ap2m1, Apcs, Apoa2, Araf,
Arhgef19, Asgr1, Atp5f1a, Bkgd, Bnip3l, Bri3, C13h1orf115, C1h19orf12, C1qa, C1qbp, C2, C3, C4bpa, Calm3, Carhsp1, Cars1, Cavin3, Ccl6, Cdh1, Cdip1, Cdv3l1, Cebpa, Ces1c, Cfi, Cideb,
Cisd3, Coa5, Comt, Cox18, Cp, Cpb2, Cpt1a, Crym, Ctdsp1, Ctsc, Ctsf, Cxcl12, Cxxc5, Cyp2c11, Cyp2c6, Cyp2e1, Cyp4f6, Cyp51, Cyp7a1, Cyp8b1, Decr1, Depp1, Dgat2, Dhrs3, Dhtkd1,
Diaph1, Dlc1, Dnpep, Dpp4, Ece1, Eef1e1, Eef1g, Ei24, Emc10, Ephx1, Ephx2, Erlin1, Etf1, F10, Fabp1, Fads1, Fasn, Fbxo9, Fmo1, G0s2, Gamt, Gars1, Gbe1, Gcgr, Gck,
Gclm, Gjb1, Glod5, Glul, Grhpr, Grn, Gstm1, Gucy1b2, Gys2, Haao, Hadh, Hao2, Herpud1, Hhex, Hibadh, Hmga2, Hmgcs1, Hmgn1, Hnrnpk, Hnrnpm, Hrg, Hsd17b2, Inhbe, Itih3, Itih4,
Lcat, Ldha, Ldhal1, Ldhd, Lhpp, LOC120101643, LOC120102456, Lypla2, Lyve1, Manba, Maob, Mdh2, Mfn2, Mgat4b, Minpp1, Mogs, Mpst, Mrfap1, Msmo1, Mtarc2, Mxd4, Myh9, Ndel1, Ndufs7, Nfib,
Nherf1, Nipsnap3a, Nit1, Nlgn2, Nptxr, Nr1h4, Nr3c1, Nrep, Nsdhl, Nup88, Oaf, Osgin1, P4hb, Pacc1, Pcbp1, Pccb, Pdia3, Pecr, Pemt, Pex13, Pgrmc2, Phb2, Plekhb1, Plg, Plin3,
Plpp3, Polr2f, Popdc2, Prkd3, Pttg1ip, Pyroxd2, Rarres2, RGD1565157, RGD1565889, Rnase4, Rnf10, Rnf19a, Rpl10, Rpl39, Rpl6, Sc5d, Sdf4, Sdhb, Secisbp2l, Sephs2, Serp1, Serpina3n, Serpind1, Serping1, Sert1,
Shfl, Sigmar1, Slc16a1, Slc19a2, Slc22a1, Slc22a7, Slc25a30, Slc27a2, Slc37a4, Smap2, Smpd1, Snx3, Spp2, Srsf5, Stac3, Stard10, Stbd1, Stradb, Stt3b, SULT1C1, Tcea3, Tcp1, Tent2, Tgm2, Timm23,
Tmbim6, Tmed2, Tmed9, Tmem150a, Tmem176a, Tollip, Tprg1l, Tpt1, Tsc22d1, Tspan31, Tst, Ttc13, Ubqln1, Ugdh, Ugt2b15, Upb1, Uqcrc2, Vdac2, Vegfa, Vtn, Wbp1l, Wbp2, Xpo7, Xylb, Ywhah,
Znrf1
